# Nutrient Adenoviruses Mafg Cdna GSE121342 1

Organism: Mus musculus
Source: Enrichr library RNAseq Automatic GEO Signatures Mouse
Set type: genes differentially expressed between conditions of a GEO RNA-seq study

Up-regulated or higher (250):
Igtp, Gbp4, Pigr, Ugt2b36, Ugt3a2, Gvin1, Ces1b, Amy1, Gm12250, Baat, Hspb8, Tlcd1, Slc25a13, S100a1, Acsm1, Cfhr2, Haao, Ugt1a6a, Itih4, Lgr4, Ces2a, Grb7, C1ra, Lap3, Nrbp2,
Gbp5, Mug7-ps, Cyp2c50, Ugt2a3, Cyp2d26, Csrp3, F10, Cxcl10, H2-T23, Rdh16, Phyh, Hrg, Azgp1, F9, Cmah, Dnase2b, Ccs, Cyp2c29, Iigp1, Irgm1, Otc, Gabarapl1, Pon1, Fggy, Gm28438,
Mup18, Il1rap, Cyp2c37, Urah, Dhrs7l, Glt1d1, Wfdc21, Mtarc1, Vtn, Serpina1c, Mup21, C8g, Abhd3, Pglyrp2, Pank1, Acss2, Sdr42e1, Cyp2c54, C6, Tgtp1, Ugt2b1, Mup11, H2-K1, Pck1, Tspan12,
Pbld2, Ctcfl, Cdo1, Acss3, Tprkb, Necab1, Mug1, Aldh1l1, Cmbl, Acad11, Fbxo31, Sugct, Ces3a, Serpina1e, Gstp1, Sdc4, Tm7sf2, Cfhr1, Fgf1, Cyp2d40, Fetub, Nox4, Apoa2, Slc37a4, Asl,
Tgtp2, Hsd11b1, Ackr4, F7, Bnip3, Serpina1b, Acadsb, Tmem86b, Zfp385b, Mims1, F13b, Dpys, Cisd1, H2-Q7, Hsd3b7, Cfh, Cyp27a1, Uox, Atosa, Slc60a2a, Mup10, Cyp8b1, Kynu, Apoh, Slc10a1,
Maob, Cyp2j5, Mup7, Scd1, C8b, Tymp, Mpst, Ces1e, C2, Ahcy, Lin7a, As3mt, Ces3b, Hal, Serping1, Cyp51, Inmt, Mtx3, Slc1a2, Hykk, Aox3, Asgr2, Prodh2, Serpina3f, Nat8f2,
Abca6, Alas2, Cyp4a10, Ifit1, Mup20, Hopx, Klkb1, Slc27a2, Pecr, Gbp10, Sec16b, Cpq, Mia2, Gbp11, Fah, Ifi47, Gpld1, Mup3, Cyp4a32, Agxt, Chchd10, Ttc36, Mmut, Cpn2, Upb1,
Cyp3a25, Cyp2d22, Proc, Psen2, Phyhd1, Rida, Cyp3a13, Cyp2d9, Sult2a8, Irf1, Rdh7, Itih3, Pccb, Crp, Cyp2f2, Hc, Ang, C9, Mat1a, Aspdh, Hint2, Tdo2, Hsd17b10, Hgfac, Tnfsf10,
Ugt3a1, Cyp2d10, Mup14, Qdpr, Serpina1d, Gbp7, Slc27a5, Cyp2c67, Ttr, Gm4956, Adcy9, Aldh7a1, Gbp2, Cyp2e1, Mocs2, Gys2, Hpd, Fads1, Prodh, Amdhd1, Obox4-ps2, Cyp4f14, Slc22a30, Itih1, Pxmp2,
Inhca, Ldhd, Ces1d, BC023105, Glyat, Shmt1, F2, Meiob, Glul, Gcdh, Slc6a12, Ces1c, Mup19, Ppm1k, Col27a1, Zfp707, Bbox1, Aldh6a1, Isoc2a, Rgn, Plg, Lipc, Gapdhrt, Ebp, Serpinf1

Down-regulated or lower (250):
Tc2n, Cd9, Atp2b2, Slc6a8, Abcb1a, Alpl, Ugdh, Zmiz1, Col12a1, Morc4, Mybl1, Ighg2c, Ets2, Sdk1, Cyp21a1, Lama5, Slc1a4, Plxna1, Tnfrsf23, Ly6d, Tspan8, Zmat3, Btg3, Ccdc80, Ppl,
Trpm4, Osbpl3, Phospho1, H2-Q1, Loxl2, Uap1l1, Lipn, Sox4, Pkp1, Ltbp3, Muc13, Ifnlr1, Maged2, Wfdc3, Cystm1, Gsr, Lyz2, Gdpd2, Gss, Ngf, Slc25a24, Stom, Capn6, Abcc4, Elapor1,
Pam, Panx1, Cyp1a1, Postn, Igkc, Nfe2l2, Sparc, Itih5, Cand2, Golm1, Hr, Pmepa1, Bmp8b, Tubb2b, Fat1, Ddr1, Slc44a3, Parm1, Slpi, Sgk1, Gclc, Frk, Samd4, Igf2r, Gramd1b,
Dmpk, Tinag, Sack1a, Col6a1, Cacna1b, Col4a2, Lamc1, Fbp2, Col6a3, Tnc, Fstl1, Lect2, Ubqln2, Svep1, Ptgr1, Src, Sh3pxd2b, Bicc1, Spp1, Fbn1, Anxa3, Arhgap19, Lepr, Col5a1, Them6,
Naip2, Slc39a4, Anxa2, Cyp2a4, Ccnd1, Prrg4, Krt20, Homer3, Tmprss4, Gstm2, Rasal1, Abhd2, Dhrs9, Chaf1a, Tgfa, Unc119, Tmprss2, Gsta5, Sfmbt2, Gpnmb, Lox, Ighg2b, Psca, Sprr1a, Cyp2c65,
Specc1, Abcc5, Col5a2, Tagln2, Nrg1, Sparcl1, Plxna3, Mrc2, Abr, Hkdc1, Serpina7, Col6a2, S100a11, Brca1, Gpx3, Fbn2, Il33, Mep1a, Robo2, Plxdc2, Adamts12, Serpinb9e, Peg10, Fkbp10, Cdh17,
Epb41l1, Lmna, Akr1c18, Pygb, Fabp5, Gpx2, Col1a2, Unc5b, Fndc10, Tead1, Cfap44, Thbs1, Arhgap22, Nqo1, Mmp2, Map4k4, Ighg3, Fhl2, Cxcr4, Egln3, Col4a5, Jag1, Cd24a, Slc7a11, Col1a1,
Itga6, Cbr3, Catsperg2, Plet1, Hpgds, Cdkn1a, Col3a1, Spink1, Emp1, Serpinb9g, Gsta1, Gnai1, Ccl21d, Lcn2, Jpt2, Sptlc2, Notch3, Stard9, Apoc2, Amy2a1, Ivl, Ahnak2, Cd36, Ccne1, Serpinb9f,
Itga3, Naip5, Krt8, Pgd, Heph, Apaf1, Sulf2, Mpp1, Ano10, Prom1, Grb10, Plch1, B4galt6, Dynll1, Elovl7, Ighg1, Mdh2, Nrxn1, Myo15b, St14, Scube1, C3ar1, Phlda3, Plat, Itgav,
Cd63, Synpo, Pltp, Mfge8, Cpxm1, Zfp704, Nt5e, Klhl13, Bcl2l11, Epn2, Ptgfrn, Tmem43, Tubb6, Gpc3, Tmem176b, Acsm4, Frrs1, Mfsd6, Lum, Nedd9, Nid1, Gpx7, Afp, Ctps1, Septin11

Study: GSE121342
